# AC-98-UW57_0.01uM

Organism: Homo sapiens
Source: Harmonizome dataset NIBR DRUG-seq U2OS MoA Box Gene Expression Profiles
Set type: drug perturbation
Association: gene-drug perturbation associations by differential expression of gene following drug perturbation
Measurement: gene expression by RNA-seq

Dose=0.01uM, Suplatast (Novartis, 71774)

Increased expression (70):
RPS14 RPL38 RPS21 COX6B1 ATOX1 BUD31 RPS29 RPL35A RPLP2 ROMO1 C19orf33 UQCR11 MRPL14 RPS15 NAA38 UBC RPL41 ELOB RPS19 RPL36 UBL5 RPL18A COX8A UQCR10 POLR2L
LGALS1 COX5B ATP5F1E RPS27 RPL35 S100A9 FAU RPL37A RPL31 RPS10 C12orf57 S100A2 RSL24D1 NDUFB9 RPL27 NDUFA9 MRPL52 NDUFA11 RPL37 OST4 SSR4 GSTP1 SELENOW MZT2B COX6A1
RPL18 TMBIM6 RPS3 FES PYCR1 PSMB6 TMEM9 S100A6 IER3IP1 TMA7 VPS28 PRDX5 RPS5 MCRIP1 DTYMK MRPS34 CENPX TUFM UQCC3 RPS9

Decreased expression (2):
ZNF740, LRRC37B

Link: https://pubchem.ncbi.nlm.nih.gov/compound/71774
